FZD5 knockdown 96h MCF7
Homo sapiens, Enrichr library L1000 Kinase and GPCR Perturbations

Set type: genes differentially expressed after knockdown, knockout, mutation or overexpression of the named gene
Resource: https://clue.io/

Up-regulated or higher (300):
RASGRF1, PSMD9, SNRNP27, ARMCX4, FEZF2, LIMS3, ATP1B2, RARS2, ERMAP, KISS1, GOLGA8G, UCN, CAPN11, NEURL1, ZPR1P1, CNTN5, ATP6V0A4, AKIRIN2-AS1, GDF11, PRKAA2, PIN1P1, ADARB1, EDN2, CCR8, RPL35,
MLLT10, ST7L, LOC100287483, NPR2, LRIT1, MIA2, NUP50, NAV3, PHF8, TAB1, REPS1, SLFN12, GRSF1, RPL4, GJA9, GP1BA, GCNT4, MCM3AP, GSTZ1, MICALL2, C1QL1, COX8A, MAGOH2P, PPP6R2, LOC646934,
SCTR, SMAD6, MVB12B, ANGEL2, B2M, DNAAF1, THAP1, LMF2, INTS15, PAX8, ERC2-IT1, FSCN2, CPS1-IT1, SRGAP3, ZNF639, C10orf88, C17orf75, SEMA6D, NAGA, GRIN2C, DPH5, TEX15, ATXN7L1, CLEC4M, ROS1,
RPL17, PPP3CC, TRAPPC9, RUNX2, LILRB5, MGAT3, PRY, ELK1, DNAH6, ASIC3, ANKMY2, KIR3DL1, OR2J2, CRHR1, MKRN7P, DNAI7, AGBL2, CDKL1, FGFR2, CABP5, PHF14, MC1R, CEP15, IFNA17, MCF2,
VPS9D1, IL11, B9D1, RNASEH2B, ZNF350, SCN2B, CHTOP, CYP3A43, AURKC, N4BP2L2-IT2, BTBD7, PRKACG, SLC4A5, KIAA1661, KIR3DS1, SLIT1, CHRNA6, NDST4, DNAI2, SPATA6L, ZCCHC4, RAB40A, SYNGR1, LOC100507164, GUCY2D,
TRPV5, ADCY8, VDAC1, ZKSCAN8, FAM53B, NAA40, INSL6, GBA3, HTR1E, ESRRG, CCR4, LINC01558, VPS53, IL12B, TIAL1, FOXL2, KIR2DL1, POU3F4, FBXO11, ASMT, KLF17P1, EPB41L4A-DT, NOL12, SIGLEC1, CEP55,
STIM1, LUZP4, POLR2A, BCAT2, NOP14-AS1, FGF12, RAD21L1, MYO7A, KCNG1, TSGA10, TNR, GP6, GNAT1, CPEB3, RAD51D, RPS8, HPSE2, IFT140, UST, TLK1, PPIAL4A, KIR2DS2, PKM, NPTXR, CPLANE1,
IFNA1, IRAK4, RPS6, LRRC14, CCDC33, FMO4, TAAR5, CPAP, IFNA21, RXYLT1, CHRD, USP46, OR7A10, GGTLC1, L3MBTL1, INO80B, SLC5A4, TAS2R3, JAK2, RNF8, DRC8, CCR9, ZNF155, TAS2R7, KIF25-AS1,
AGTR2, HTR3B, GPX5, LGALS13, OPRM1, ADAMTS8, RHAG, IL12A, ATP6V1D, PFDN6, SNX13, CSN1S1, CSF2RA, PCDH11X, TMUB2, IFNW1, RPL8, LY6G5C, CROCCP3, GSTK1, CACNA1G, CACNA1E, ZNF440, CMA1, ACO2,
IL5RA, NACA, OR1F2P, CADM3, ATG5, HOXA3, PPP2R2B, DOC2A, KRT37, SP3P, PACRG, PYY, RPS2, NRIP2, SIGLEC6, PHC3, DPY19L1P1, CD5L, SBNO1, ZMAT5, KLK15, RBX1, CDKN2D, STAB2, RFPL1S,
CFAP43, DSTYK, TIMM17B, SH2D4A, CT55, ART4, ITGB3, FKRP, LRRC75B, TFDP3, POTEKP, EXOG, COL19A1, TAS2R9, CFAP74, ATP5MG, KDM8, OSBPL7, FGF18, NSD3, IMPG2, BTF3P11, PRMT8, DGCR8, PLAA,
PQBP1, PTPRJ, RB1CC1, ACVR1B, MYLK3, KIF17, ZZEF1, ZNF518A, HCRTR2, NSUN6, PDE7B, DCAF4, PRO2012, LOC100131532, ECEL1, DLG1, GCGR, HSF2, SETDB1, DHX58, GFRA2, TMEM80, GRM7, CD80, ARSB

Down-regulated or lower (300):
ABITRAM, ACTR5, ADAM20, ADAMTS7, ADAMTSL2, ADRB1, AKAP1, AKAP13, AKAP5, ALX3, ANAPC1, ANKRD36BP2, APEX1, ARHGAP26, ARHGEF16, ASCL2, ASH1L, ATG4B, ATP5F1E, ATXN8OS, B3GNT4, BAIAP2L2, BPESC1, BRF1, BTC,
BTG4, C22orf31, CACNA1S, CACNB1, CAPN10, CASP10, CATR1, CBL, CCKAR, CCNI, CCT8L2, CD28, CD47, CD5, CDH15, CDK13, CDKL2, CDKN2A-AS1, CDX4, CEP41, CETN1, CHRNA4, CHRNB3, CHRND, CIC,
CINP, COG4, COPB2, COQ8B, COX10, CST8, DAP3, DBT, DDX28, DIAPH1, DIAPH3, DIO3, DKFZP434A062, DLGAP2, DRD2, DRP2, DUSP8, DYNC1LI2, E2F4, EDA, EIF4A2, ENOX2, EPHA1, EPHB3, ERC1,
ETV3, EXOC7, EYA3, FAM224A, FGF23, FOXE3, FOXN3-AS2, FRMD8, FZD8, GCC1, GDAP1L1, GH2, GHRHR, GJA8, GJC2, GLB1L2, GNGT1, GNPDA1, GOLGA1, GON4L, GPR173, GPR32, GPR68, GRIP1, GRM8,
GSK3A, GTF3C5, GUCA1A, GUCA1B, H2AP, HCN4, HDAC2, HLA-DOA, HMGXB3, HR, HR44, HRH3, HSD17B10, HTR1D, ICOSLG, IFNA5, IGF2R, IGHG1, IGHV5-78, IL17A, IL22, INTS5, IP6K1, IRS4, ITGB1,
JAK3, JMJD6, KCNA1, KCNA10, KCNC2, KCNIP2, KCNQ4, KIR3DX1, KRT18, KRT19P2, KRTAP1-3, LAMA4, LIM2, LIMD1, LOC100130741, LOC100131510, LOC100505870, LOC441601, LOC729164, LONRF3, LYPLA2P1, MAGEC2, MAP2K7, MAU2, MECR,
MEF2A, MICU1, MIER2, MMP11, MPRIP, MT4, MTMR8, MTNR1B, MVK, MYBPC3, MYC, MYEF2, MYO3A, MYO7B, MYOD1, MYOG, NAT8B, NAT9, NDUFAF5, NFATC1, NHP2, NOL8, NOX5, OCRL, OR1D2,
OR2F2, OR2J3, OR3A2, OR7C1, OR7C2, PAPOLB, PAPPA2, PCDHA2, PCDHA3, PCDHB1, PCDHB11, PCDHB13, PCDHB6, PCDHGA3, PCDHGA9, PCDHGB5, PCNX2, PDK3, PDPR, PFKFB2, PHB2, PIK3C3, PITX3, PLA2R1, PLIN2,
PMFBP1, PML, POMT2, POU4F3, PPIC, PPP3CA, PREP, PRO2964, PRR14L, PRSS23, PRSS53, PSKH1, PSPN, PTPRO, PYCR1, QSER1, QTGAL, RAB8A, RAD23B, RAPSN, RBP3, RGS3, RGSL1, RNF185, RNPEPL1,
RPL12, RPL13A, RPN1, RPS25, RPUSD2, RRH, RXRG, SARDH, SARS1, SCAND2P, SDC1, SERGEF, SGCD, SIX6, SLC19A4P, SLC22A13, SLC25A5, SLC28A2, SLC6A2, SNTB2, SOX1, SP4, SPATA2L, SPDEF, SPO11,
SRC, SRY, SSX7, STAMBPL1, STEEP1, STX17, SUPT6H, SYCE1L, TACO1, TAS2R8, TBL1Y, TBL2, TCP10L3, THAP9, TM9SF3, TMEM156, TMEM94, TMPRSS15, TMPRSS5, TNFSF18, TP53I11, TRIB1, TRIM15, TRIM32, TRMO,
TUT1, UBOX5, UCP1, UNC93A, USP22, VAC14, VCL, VENTX, WASHC5, WNT1, WNT3, WNT6, XIAP, YIPF6, YWHAH-AS1, ZBTB7A, ZNF154, ZNF165, ZNF197, ZNF221, ZNF234, ZNF24, ZNF391, ZNF609, ZNRF4
